Silenced gene: H2AC21
Species: Homo sapiens
Database: CM4AI KOLF21J CRISPRi Gene Perturbation Atlas, Harmonizome

Up-regulated genes (264):
S100B, MARCHF4, IL10RA, FAM163A, PFKFB1, MSX1, NAV2, MYH6, INSYN1, BTNL3, DTNA, ZFAND6, OSGEPL1, UTP6, BEST3, SLC6A18, HSD11B1, ERMN, RPSA2, ZNF440, ABCD3, TK2, DNAAF8, ZNG1C, FAM3D,
GNE, PTF1A, FAM222A, CELF6, C11orf91, SCNN1G, BHLHA9, RAMP1, SUN3, CHAD, LY6H, INSYN2A, GOT1L1, ADIRF, NLRP3, ATP11C, UBALD2, CSTL1, C11orf42, RBM24, HSPB8, ENPP6, FAM90A24, SLC5A9, PTGDR,
AAAS, GOLGA6L4, GUCY2D, MTERF1, GZMM, SEL1L2, MYOM3, CBLIF, SHE, ETAA1, PLGLB1, CWC25, S100A2, FOSB, KCNK15, CXCL13, NGB, LRRC4C, KCNT2, ITPKA, BCL2L15, NUS1, GLUD2, BMPR1A, TIPE2,
THSD4, LRCOL1, SPMIP7, POF1B, TAS2R43, EIF2AK4, ZNF575, ARMCX5, ESPNL, GRP, CAPN9, ASIC3, NR4A2, IGFBP7, PGLYRP4, FAM107A, CD68, SLC6A5, GPR83, HHATL, HK3, ERAS, ATP5MGL, SMCO1, ASPN,
PROX1, TLR8, ANXA2R, APOL1, RNF2, EBI3, LHX5, C1QTNF9, PIP4P1, MSANTD5, LTBR, GSC, GYPE, KAT6A, OR13A1, SPINK1, SLC5A7, SHISA7, CRTAC1, TRPC7, TMEM114, PTH1R, ACTR6, MTX2, SHC4,
IZUMO1, SCRT2, KCNJ1, ANKRD66, SNX20, ANKRD2, CERKL, C1orf232, SAA1, NT5C1A, PHOX2A, CYP2J2, ZC3H11D, F5, STUB1, MAMLD1, SHCBP1L, SAPCD1, PCDHGB3, AKAP19, NLE1, PPP1R3C, WEE2, NOS1AP, NANOS3,
PIWIL3, PLCH2, TTBK1, COPZ2, PCDHGB2, ERVV-1, LCT, SAMD7, PRR15L, VWF, SLC51B, IL33, LRRC43, PTGFR, CDYL, ABCG8, NPR3, APOC4, ADRA2A, AVPR1A, SLC35D4, PEAR1, HORMAD1, ADGRG1, HHEX,
TIMP2, SPMAP2L, OR4D9, OR2A12, BABAM1, FLRT3, ERFL, PXT1, RIN2, CLIP4, SFXN3, ANKRD63, INSYN2B, PDZD9, QTRT2, CTAGE9, JCHAIN, MIMS1, PNPLA4, COL19A1, NYAP2, STPG1, ADNP2, ACP4, TMEM88,
TMPRSS13, EGFL6, INKA1, RSPH10B, CD209, RASGRF1, AQP7B, ELL2, CCDC9B, TNFSF13B, MAGIX, MCCD1, SIRPB1, CATSPERZ, METTL2A, FYB1, ANXA10, ZAR1L, GREM1, APOD, MT3, RIPOR1, NECAP1, FOXH1, TFEC,
FTSJ1, TAF7L, CARD19, GBX2, STOML3, BCL11A, ZSCAN16, MOBP, CCDC38, BLNK, PRIM2, NSMCE2, BRICD5, TBPL2, H2AC19, GNG8, OR2A7, HHLA2, PCNX2, SLC7A4, TAS1R1, ZNF845, MYH3, ZNF285, ADCY2,
NANOS1, TAL2, LEP, DMP1, MN1, ZNF843, CBX8, ARHGEF33, FKBP1C, C16orf54, CRTAM, FSHR, WNT16, BFSP2
